BRAF
Homo sapiens, Harmonizome dataset LINCS L1000 CMAP CRISPR Knockout Consensus Signatures

B-Raf proto-oncogene, serine/threonine kinase. This gene encodes a protein belonging to the raf/mil family of serine/threonine protein kinases. This protein plays a role in regulating the MAP kinase/ERKs signaling pathway, which affects cell division, differentiation, and secretion. Mutations in this gene are associated with cardiofaciocutaneous syndrome, a disease characterized by heart defects, mental retardation and a distinctive facial appearance. Mutations in this gene have also been associated with various cancers, including non-Hodgkin lymphoma, colorectal cancer, malignant melanoma, thyroid carcinoma, non-small cell lung carcinoma, and adenocarcinoma of lung. A pseudogene, which is located on chromosome X, has been identified for this gene. [provided by RefSeq, Jul 2008] (NCBI Entrez Gene Database, 673)

Link: https://ncbi.nlm.nih.gov/gene/673
Set type: gene perturbation
Association: gene-gene associations by differential expression of gene A following perturbation of gene B
Measurement: gene expression by L1000 assay

Increased expression (245):
CARMIL1, SLC1A1, NRIP1, SSBP2, CASP2, DEGS1, NVL, CANT1, FBLN1, CXCL14, LRRC15, PENK, SERPINF1, GAS1, IFI6, PLXNC1, CEBPA, CRISPLD2, TWIST1, MAP7, RGS3, PAK6, DCN, DNAJC12, CLGN,
FRS2, WDTC1, LUM, STK10, COL6A2, MX1, JCHAIN, ADGRG6, VCAM1, REEP1, GSTM3, AUTS2, NUTF2, COL6A1, DSP, TBC1D9, MMP2, TNFAIP6, SERPINB6, S100A7, CTSK, MYCL, MFAP4, LPCAT1, PCOLCE,
G0S2, SCUBE2, ELN, PLAAT3, SLC20A1, ANGPTL2, COL5A2, EHD3, SPOCK1, CPA3, PDZRN3, MAPK13, P4HA1, IFIT1, KRT19, FAM13A, NOTCH1, GPX4, GMPR, GREM1, SH3BP4, MFAP2, LTBP1, SIDT2, PAPSS2,
HMGCS1, AKR7A2, TBX3, CNP, ISCU, GPRC5A, BGN, SERPINB9, BPHL, STIMATE, LRRC17, PSIP1, KLF10, TSPAN13, AQP3, PLXND1, ZNF544, PRPF4, KIFAP3, SERPINB1, LYZ, BEX3, IFI44L, SERTAD2, SKAP2,
SCO2, CCL15, PLEK, RNF144A, RCAN1, STAT1, SOX9, PLEKHA5, SMARCA2, PCK1, DLX2, ISG15, C14orf132, PRKAR2B, MT1M, ENPP1, TPSAB1, CPB1, PRRC2C, SPINK2, MX2, SERPINB4, KLF11, EPB41L4B, SUCO,
RBM34, AK1, HSPB8, COLEC12, POLR2D, NEFH, LOC283683, TRIM8, TIAM1, FN1, FBXO28, RCL1, UAP1, NKX3-1, PRKAR1A, NDN, ACKR3, ACP3, MNT, CSNK1G2, SRPX, SC5D, MXRA5, COL6A3, LAMB1,
GPNMB, ZBTB18, INPP4B, SAR1A, SUPV3L1, MXRA8, SPRR1B, TNFRSF10B, DENND5A, TFPI2, KANK1, GLO1, PTGES, OAS1, SLC18A1, PTGDS, SERPINI1, STUB1, TMEM45A, SPINK1, CCDC86, TPM1, MOXD1, CYB5R3, FOXF2,
CX3CR1, FSTL1, TMEM106C, CHN2, PIP4K2A, AXL, TIMM22, IFI16, NAV3, HOXC10, ARHGAP32, WDR19, HAL, TRIM14, ZNF586, ELOVL5, KRT14, CHAC1, CD37, WWC3, SYNE3, CIAO3, IFI27, PDGFRA, FAM117A,
ABCA8, USP48, DNMT3B, CNPY3, ZC3HAV1, COL1A2, LAPTM4A, TIMM17B, HSDL2, P3H4, BBX, SERPINH1, LIMA1, FBLN2, RAB8A, MAP3K5, EPB41L3, ACVR1B, PTPN13, MARCKS, IGFBP6, EZR, ABHD6, MOK, DNASE1L3,
KRT16, TTC39A, AIM2, CD52, PUM3, PXDC1, TAF10, COMP, PJA1, TM4SF1, PWWP3A, ADIRF, GUCY1A1, HOXC6, OSR2, C1QTNF3, POLR3B, CLEC1B, ENAH, ASPA

Decreased expression (246):
PCNA RGCC EMP1 PHLDA1 FHL1 SPP1 TGFBR2 TSPAN7 NQO1 PMAIP1 NUP85 CD200 NEAT1 CXCL5 AKR1C3 HOPX KRT7 TESC ALDH3A1 GABRP ME2 HDGFL3 HHEX TNNT1 IGFBP2
SRSF1 PCLAF AK4 ITGA6 PDE8B H1-2 USP7 SLPI NUSAP1 WT1 SLC38A1 MYBPC1 RAP2A GRIA2 S100P ADAM9 PTPRN2 LTF HACD1 PPP1R13B CD59 CRK HACD3 MMP7 SERPINB5
CCL20 FABP7 DEFA4 RUBCNL SCN3A H2AC8 CALD1 YBX3 CCND2 ARPP19 CRABP1 HS3ST1 SERPINA1 EPAS1 PRKCQ CD9 CITED2 NMD3 SLN TPM4 ACTB TMEM126B OXTR CA2 MYH2
ANXA3 PRKCH CRIP2 EREG SMAD4 TACSTD2 LYN ETV1 AZGP1 GAB2 LPXN SOX17 BEX4 DUT EHF GALNT12 PLN PNMA8A AKR1C1 TYMS SPRY1 SLC7A11 PDIA3 ELAVL1 RCBTB2
KRT8 PDE4B MPO MED6 NES KLK5 IQGAP2 ID4 G6PD ZBTB16 SELENOT CHST2 NHERF1 HEY2 SNX5 ATG5 CFI ALDH1A1 PLVAP ALDH1A2 LRP4 MS4A3 ITM2A HSPH1 ACYP2
GNAI3 EMX2 TMEM100 IARS2 CSRP3 CCN2 B3GNT2 ID3 PTP4A3 PDHX RAD23B ELANE POSTN TIMP1 CEACAM8 TCL1A DNTT ETS2 EGR2 MMP8 CD55 SERPINB7 CLDN8 UGT2B28 PRNP
FZD6 SYNE2 EML4 ENTPD1 TIMM9 LDB3 TRAF3IP2 FOLR1 SALL1 PCP4 ADGRL2 SLC6A14 MYL2 PSMB8 DUOX2 ZMYND11 SNRPB NDC1 FERMT1 CTTN DLST PEG3 CHD7 MRPS28 FGG
CANX LRP12 AKR1B10 ELF5 PRSS21 ARRB2 BCL2A1 EIF5 SDHAF3 PDE8A GPHN RAD51AP1 RSL24D1 PDAP1 ACTA1 PDLIM5 AKAP1 LBH MAGEA3 MMP12 DIPK1A MAGEA12 CD58 KPNA3 THBS1
CLDN1 ALG5 KLRB1 ZDHHC13 MSLN CLEC11A CREM MEX3C KCTD9 MPPED2 BANF1 TBXA2R RNF128 COMMD10 LEF1 CHI3L1 MAD2L1 A2M KCTD14 GMFG ATP6V1H TNFRSF12A SPTSSA GYPC KPNA4
GSTT1 TTN GBE1 MFAP5 SCRG1 ACP1 CP ELK4 FBXO11 MAOA RCN2 MLXIP HIRA EDEM3 NT5E ADM LPAR6 GINS2 SORBS2 ZNF277 SLC43A3
